Organism: Homo sapiens
Source: Harmonizome dataset LINCS L1000 CMAP CRISPR Knockout Consensus Signatures
Set type: gene perturbation
Association: gene-gene associations by differential expression of gene A following perturbation of gene B
Measurement: gene expression by L1000 assay

Increased expression (250):
CXCL14, TNC, SERPINB8, SVIL, DES, AKR1B10, PALLD, COL4A5, EGR1, SNAP25, LSM5, SMC1A, SORBS1, EIF2S3, FHL1, PGGHG, XPO7, AQP3, CARMIL1, EFNB2, TGFBR3, RHOB, SLC16A1, JAG1, SRSF1,
TSPAN7, AP1S2, HSP90AA1, BHLHE40, HSPB8, KRT16, KRT17, LAMC1, NUDT9, CADM1, ABHD4, DSTN, CXCL13, DNAJA3, SFRP1, SPARCL1, PTCH1, ASPH, DUSP5, EIF4G1, CTSC, PDLIM1, SLIT2, AFF1, STARD13,
HACD1, CHGB, COG7, GNAS, IRS2, ITGA7, HMBOX1, SPTBN1, KRT14, MSX1, MYBPC1, MTUS1, CAV1, NPY, TENT5A, PDE4D, ACTB, SPRR1B, CCN3, TBX3, IL6ST, ARL6IP5, YBX3, GOLIM4, ACTG2,
SRSF5, NEAT1, FNDC3B, OGT, NAV2, STOM, ITGA6, MDM2, CASQ2, FLRT3, SNHG14, CALCA, ZFAND5, KRT6A, LPP, ABCG2, DLD, SFN, CRYAB, PYGL, DMBT1, PLA2G2A, BCL3, HSPD1, KLF9,
NFATC3, SYNM, TGFBR2, CYP26B1, KDM6A, MPDZ, CTNNA1, HSPB1, PCGF2, ARHGAP17, NRCAM, PRNP, CTSB, COL4A6, TNNC1, LAMC2, HSPG2, CLIP1, RBMS1, CHRDL1, FGF13, FRS2, KDM3A, NNT, GALNT7,
CAVIN2, DIO2, NFAT5, ATF3, COCH, FBN2, GYS1, ELP1, SELENOP, TRIM16, GZMA, LGALS3BP, SAT1, BAG2, TUBB2B, IARS1, TEAD1, TPM2, SRRM2, EIF4B, CMAHP, ATRX, DCBLD2, PIEZO2, CCL18,
LRIG1, ALDH3A2, LY6D, RALGDS, ANKRD17, A2M, AKR1B1, MSL1, CYP1A1, HSP90AB1, GPRC5A, ME2, CSGALNACT1, ERBB2, TNFRSF10B, LRP4, C1S, MED1, JUNB, LMO3, PJA1, LIMCH1, SMTN, CASD1, TACC2,
ACP6, NVL, PRF1, DNAJB2, DST, DKK1, CEMIP2, FABP5, NOP56, TAC1, ANP32A, NEK9, KLF2, SACS, MAST4, CD74, HSPA9, CASP7, ENPP2, KTN1, MEN1, ZDHHC6, GSTA4, BST2, PTP4A1,
THOC2, POLR1D, BMP2, KDM5B, SETBP1, CHST11, CLK4, ATP2B4, FGFBP1, MGP, DNAJC1, SPART, LGALS13, NBEA, PRKCH, RAD23B, MYO7A, MTA1, DCLK1, ETS2, POLA1, AIM2, TTN, MCOLN1, AOC3,
CIDEC, STT3A, EGR3, VWA8, C1QA, PCSK5, RSRC2, SIDT2, SEMA3G, CSNK1A1, UBE3B, ATIC, HSPA8, PTPRM, PHKA1, PLIN1, COL21A1, SYNE2, INTS3, MPHOSPH8, WIF1, NPIPA1, STK32B, FGFR1, DDX3X

Decreased expression (249):
DCN, SCGB2A1, MYBL1, PDGFRA, CHI3L1, SPINK1, CYBA, SERPINE2, SCGB1D2, GREM1, ADO, CCNE2, JCHAIN, ADI1, SSBP2, ALB, CYP4B1, GCHFR, HMGCS2, KDM5D, COL10A1, FST, EIF1AY, CHAC1, LCN2,
RPS4Y1, RGCC, FCER1A, FTH1, CDKN2C, GATM, CSTA, BAD, SHB, LRRC15, TMEM158, HSD17B2, NT5E, VTCN1, KRT19, SERPINF1, FGFR3, RECK, THY1, COPE, CLC, MAL, EVI2A, LMO2, PLEKHF2,
SPINT1, MYCL, EPHX1, CAPG, FKBP1B, IL1R1, DPP4, ALOX5, MCUB, SRGN, GRAMD1C, IPO13, MUC16, CRABP2, APOC1, SORL1, QPCT, PLK1, KRT23, FOLR1, ARPC4, TP53I3, PTK2B, TPSAB1, TMSB15A,
CA2, CMTM6, ALCAM, DDX3Y, DCXR, MARCKSL1, SERPINA5, SEMA5A, TMT1A, TDO2, BTF3P11, ADIRF, MZB1, KCTD12, SAMSN1, VNN1, CLDN10, BCL2L1, ASRGL1, WASF1, FXYD2, STXBP2, AZGP1, GBA1LP, WDR7,
SCGB2A2, UBE2L6, RAPGEF5, DNAJC15, GABRP, PLPPR1, SGK1, EIF5A, PID1, CCR2, THBS2, PENK, GPX1, EHHADH, PLXNC1, TMEM176B, TFR2, MSLN, VAV3, DHRS2, RGS10, COL3A1, NMU, PRKACB, EEF1A2,
APOBEC3G, AMBP, F5, CRP, FBP1, PCCB, PPP1R3C, RNF128, UCP2, SLC2A10, WNT5A, VCAN, CXCL12, COMT, KLK5, MME, BHLHE41, MGMT, STK10, TXLNA, GMPR, PAH, NEK2, AMH, MDK,
METRN, BBLN, HTRA1, PEA15, BEX4, ORC1, AEBP1, ANPEP, BID, CFH, IDH2, CYP1B1, CAPN1, HS3ST1, KLK8, UGT2B28, F3, C4BPA, ANKRD6, SNAI2, ATP6V0D1, TMEM176A, CLEC11A, DEF8, DIO1,
GCAT, EPS8L1, ABHD10, DAP, INHBE, PRKCI, CCDC85B, CRYM, CD1E, LTF, CPB2, SCN3A, ADD3, CORO1A, RNASE1, ZNF395, RBBP8, PSCA, AQP9, SDC1, FBXO5, YKT6, DSE, RGS13, KRAS,
GAS6, RLIG1, DCK, H1-10, PHLDA1, PLLP, MMP7, CLDN7, MGLL, TBPL1, FMO3, SCG5, SRD5A1, LY6E, HCRT, NFATC4, IL20RA, CYP2E1, MSR1, MUC1, NDRG2, ITIH3, TGFB1, CENPU, SMARCB1,
NRGN, TMEM160, CTSD, TOB1, CFHR2, KNG1, CRISP3, TTR, SH2B3, SLC1A1, SLC66A2, MB, PLAAT1, LUM, BLNK, BASP1, PDZK1IP1, TM6SF1, DACH1, SPC25, HOXD1, HP, NUSAP1, TSPAN5

Set: ANKRD50
ankyrin repeat domain 50.  (NCBI Entrez Gene Database, 57182)
Link: https://ncbi.nlm.nih.gov/gene/57182
